CRCGN015_HEPG2_48H:C19
Homo sapiens, Harmonizome dataset Carcinogenome Chemical Perturbation Carcinogenicity Signatures

mitoxantrone 10.0 um perturbation at 48 h in HEPG2 (Carcinogenome)

Set type: small molecule perturbation
Association: gene-small molecule perturbation associations by differential expression of gene following small molecule perturbation
Measurement: gene expression by L1000 assay

Increased expression (1000):
REM1, TNNT1, FUT1, UBE2L6, ACVRL1, PIK3CA, ASIC2, PFKM, INPP4B, TAAR5, APOL5, INSL5, TIMP2, PIK3R5, PRDM12, OR3A3, CELA2B, CD200R1, CCRL2, NTSR1, PAX1, HHLA1, RTL8A, DNAI4, GPRC5D,
CA7, TAS2R1, ICAM5, FOLR3, PNLIPRP1, B3GALT5, HTR1E, TMEM40, SATB1, CRYBB1, IQSEC2, OR10H3, PRR15L, GNA15, AIPL1, DRD5, SLC5A2, AQP8, LDHB, EPN2, MTMR10, HTR6, NPY4R2, CCDC33, SLC7A4,
ST7L, TERT, FSHR, KLK1, ADRA2B, IL1B, IAPP, SRI, PRSS16, FFAR3, EMILIN2, EGF, HOXC5, SARM1, FAM90A1, SLC2A4, PRAMEF13, SERPINI2, FAABTP, RPS6KA6, DOC2B, CRELD2, VENTX, HSFX2, CUBN,
CRYBA4, CINP, RHBDL1, CLDN14, ALK, GPR153, AK5, CDX1, KANK3, BEST2, ZNF215, SLC34A1, IL25, CAMK1D, DOC2A, WNT7A, TRIM13, IL1RAPL2, CLIC5, PEX2, DIPK2B, SLC22A2, NOTCH4, HPCAL4, DENND2A,
OR10J1, HIGD1B, GPR15, FABP6, GUK1, DRG2, FSD1, STARD8, ANO2, PRKCE, GHRH, CAB39L, CHST4, MAPK11, KRT83, ARHGAP22, A4GNT, SH3TC2, SLC1A7, TMEM158, NYX, PDE6B, BAD, MS4A12, CXCL2,
PARP8, LDAF1, IRF6, PRDM9, NHERF4, NCS1, ASIC4, BEGAIN, SLC27A6, CLDN8, JMJD4, S1PR5, LRRC49, TRIM11, AGPAT4, DGKB, SLC15A3, AP4M1, PLCH2, KCNF1, RPL10L, CEP15, ARMCX5-GPRASP2, MYOZ3, CORT,
HYI, FAM246A, AANAT, GPR132, KIF26B, KCNJ1, IQSEC3, GRIK4, DGKI, NMBR, BZW2, OPRD1, THY1, AVPR2, INS, BFSP1, GUCY2D, STIMATE, SLC18A1, OR12D3, FRMPD4, CMC4, TAGLN3, RAB43, KLK15,
KIR2DS2, FRMPD1, TP73, DRD2, CHRM5, ZNF415, FRMD1, NHERF2, ADGRB2, PRRG3, CA4, LRRN2, NECAB2, FAM163A, KLRG1, SUPV3L1, VBP1, NACAD, CYB561, C3AR1, PGP, HCN4, TLR3, GCG, AMPD1,
SCN3B, ALOX15B, ATP8B3, CHD9NB, GRM5, KCNA1, COPS6, EPS8L1, DOT1L, OTOR, SLC11A1, GABRG3, CTBP2, SLC9A3, CALB2, CSN1S1, MOGAT3, RAMP2, PRSS23, INSRR, DNAH6, LRRC36, MCTS1, GPR37L1, TAS2R3,
NXPH4, GPR63, HOXD9, DNAJC17, AJAP1, RARG, TMEM143, RIMBP2, BET1L, CEACAM7, SERPINB2, PNMA3, AQP2, ZNG1A, SSTR4, PDYN, HSPB3, SCN4A, GPR162, SEMA6B, CYP17A1, DRD1, GRIN2B, CELA3B, KCNJ5,
TRPV5, RASL10A, MAPK12, CD9, MYH2, STYK1, CELA2A, ADAMTS8, MC5R, MCHR1, UGT1A8, RNF17, ATOH1, CUZD1, PSPN, GHSR, NENF, S100A14, CRYGB, EFNB3, ZBED2, PTPRN, EMX1, KREMEN2, LRTM1,
LOC100652777, MGAM2, MTERF4, TRHR, SLITRK2, SLC12A3, GHR, NPTX2, TEX13A, NIPSNAP3B, GUCA1B, DUSP21, KCNB1, HSD17B1, GEMIN8, ARL4C, SLC5A4, TRPC4, TREM2, GP9, BMP10, EPN3, CHRNG, LY6G6F-LY6G6D, B9D1,
PSORS1C1, GLB1L2, SLCO3A1, HAND2, P2RX2, KCNE1, SCRN3, PRRG2, ARHGEF9, RDH5, PLA2G1B, CIAO3, ANKRD37, KCNH1, UMOD, SYNPO2L, ADRA1B, IFNW1, WNT6, GUCY2F, SLC12A1, SAMSN1, ENTREP2, MDH2, CCT8L2,
MYH15, PCDHB8, CHRNA10, H2AP, MSH4, TFDP2, MYL3, TUSC3, FSCN2, CACNA1C, USP29, GUCA2B, PHOX2A, DUSP28, SOX18, MOCS1, ZFP36, GJA5, GIPR, CLDN7, BRME1, CLIC2, ZNF835, TMEM8B, RGS10,
KIF25, RUFY1, CACNB3, MSR1, PEX7, PRSS50, ECM1, CPA2, CLPP, SHC3, CACNG2, PMFBP1, KIR2DS4, OR3A2, DSCC1, KCNS3, FGF5, NXPH3, ATG10, ASCL3, CRYBG2, KCNQ3, DYRK4, TTC22, GPR6,
GK2, MMP24OS, GPR32, GPR85, KIR3DL1, H2BC17, FLNC, CAV1, GCNT4, CNGA1, KCNA10, CDKL5, LEFTY1, PKIA, KLK5, CASS4, PLEKHG3, LBX1, CCL7, GJA9, CCDC71, SPIN2A, TCAP, MUC2, PHF13,
SPRYD7, TAS2R16, SLIT3, PTGER1, LGALS13, CLXN, MYO16, MOB3B, DAGLA, ECHDC3, DTX2, POU6F2, TSPAN12, VN1R1, ZNF688, OPN1MW3, JHY, ZDHHC13, IL12RB1, C5AR2, MYL4, UPK1A, GAL3ST4, FPR3, GFRA4,
ARHGEF4, ANGPTL4, SEMA7A, KRT32, MROH9, OR3A1, APOBR, TYROBP, ANKRD2, MMP2, PPOX, CDADC1, PNLIPRP2, INA, RRAS, SLC35C1, NTNG2, LINC02854, PDE6A, PCDHB6, PAPSS2, GFOD2, AMHR2, RAD51B, KIAA1614,
RECQL4, NDUFAF5, LDOC1, GRM7, MLNR, TLL2, TFPT, ADAM30, GPR75, ELOB, CRMP1, GRIK3, PRKN, CCNP, RIPPLY2-CYB5R4, PRSS3, ACYP2, OR1G1, RNF186, NRDE2, SIGLEC9, ZNF804A, B3GALT2, HOXB8, NPVF,
GPR27, CRYBA2, SLC30A3, NDUFB2, TNNT3, SHB, SORCS3, GALR1, SEC14L5, IMPG1, GPRIN1, CRABP1, RBPJL, VAV1, SSBP2, CDCP1, TMEM223, AMH, ADAMTS12, CNTFR, SOX1, SLC30A4, CAMKV, PPIL6, ANKS1B,
CHRM2, GPR173, OR2H1, SLC22A13, ADTRP, OR7A10, AP3M2, ANKRD6, TBXA2R, PARM1, IFT54, ZBTB7C, RAB40A, OR2C1, OTUD7B, CIBAR1, MED9, SEPTIN5, MYL2, TSKS, CMKLR1, UNC5C, RPL39L, RAPSN, GRPR,
ATP1B4, HTR2C, PAQR5, HPSE, ARL2BP, SLC24A4, CSRNP3, PITX3, CFAP69, FGF22, GPR137, HUNK, PLA2G7, PAPOLB, SPOCK3, TSHZ2, ADGRF1, TNFRSF6B, PPEF1, CCNA1, MYH4, CDH9, MYLK3, TBCEL, ZNF589,
B3GALT1, PPP1R14D, PCDHA6, TCP10L, AGTR2, DIO3, NOX3, CDKL3, ADCYAP1, TAB1, PTH1R, FGD2, MC4R, MYBPH, FGF23, NCR1, NOL3, USB1, ARMCX4, JPH3, XRCC3, LPAR3, FUT3, MYF5, ATP2A1,
KIRREL1, TULP1, BTBD8, KRTAP2-3, S100A5, P2RX6, HECW1, H3-4, SLC22A8, DPF1, TSC22D3, PYY, RNF122, PEX6, TEF, BICDL1, AOC1, CD177, ZNF816, SSTR3, FCGR3B, TLN2, SH2D3C, OR2J3, CFAP43,
HOXD13, NMUR1, TDRD12, QTMAN, GAGE1, NR5A1, TRPC6, MIER2, COX6A2, CAMK4, GNB3, NCAPH2, LY6G6C, HROB, POM121L2, CAPN11, GPRIN2, NTRK1, NXPE4, GFM1, GNGT2, PRKAR2B, PDE4A, PHEX, HAPLN2,
TRIM39-RPP21, NALF1, EFNA2, MOK, GSTT4, PTTG2, IL12A, SLC28A1, NPAP1, PRSS22, HESX1, MRM1, SMIM41, PHOX2B, GPR68, ST8SIA2, GJA3, LOC102725023, GP6, IL23A, SBDS, NEB, OR1A2, RSPH14, CALCR,
SLC25A23, AGAP2, SIGLEC8, RUSC2, PTPRR, ALOXE3, FGD1, PDE12, ZNF250, CDK5, CD300C, ACOT8, NPHP1, ANKRD46, WRNIP1, SLC4A3, CLCNKB, GTF3A, KCNC4, CABP2, COLEC10, XCR1, ST8SIA3, CCN5, IPO13,
VASH1, OMP, TRPM2, CLEC5A, ALDH3A2, SPON1, TAS2R13, SOCS2, TRIM49B, SLC5A12, TENT4A, OTULINL, PRAMEF10, OTUB2, PPP1R13B, GBX2, PRSS12, KRT12, B3GNT4, HTR1A, TULP2, PITPNM3, GDAP1L1, LGALS4, GTF2F1,
ATP10B, CAPN9, OR2B2, SIRT4, PSME3IP1, SPI1, NDUFB5, NRGN, HES2, LFNG, MBOAT2, CACNB1, MYH1, EXOC6B, CETN1, H4C7, NEK11, AKAP6, WNT2, TBX6, ABCA4, ARHGEF38, DDX41, ARC, CHAC1,
DNASE1L1, HTR1D, GLP2R, IHH, OR2W1, BCORL1, DUSP4, TRIL, KLK13, TH, TRIM49D2, CAPN5, KATNB1, GNG3, CLDN11, NOTCH1, ZIM3, SPACA1, NT5E, RGCC, TRO, EDN3, ZNF214, TSNAXIP1, NOX1,
ADIRF, CHRM4, IFNA1, TMEM231, ADAP1, RTL8C, RAD21L1, HMX1, DIPK1A, MGAT4C, RASL11B, TAS2R7, AP1S1, UFC1, CDH20, ST8SIA5, ALOX12, KLK8, HCRT, IMPG2, EDN1, NEURL1, GNAT2, EFCC1, RAPGEF3,
G0S2, FUT6, HOXD3, ACP5, KCNQ4, DNAH9, FOXD3, SIGLEC6, TACR3, BAIAP3, ARMCX1, PSENEN, PCDHGA9, ZSCAN9, HRH4, DHRS7B, SLC22A6, LHCGR, MAGI2, PACS1, ZNF350, USH2A, OXT, NPBWR2, PTGS1,
ETV3, EID1, IFT27, GPR50, NFATC4, EHF, CA5B, GRIA4, PTPRS, FLT4, PRKG1, ETV2, ZNF239, PLEKHH3, TMPRSS6, CALHM2, JCAD, ARPIN-AP3S2, LINC02210-CRHR1, SYNPO, TEX12, HDGFL3, CEBPD, SPATA7, BCAT2,
MMP23B, ATP2B3, NIPAL3, KRTAP5-3, IL1RAPL1, PTPRB, CPA1, CRABP2, BSCL2, KHDC1L, PLAAT2, BTC, MCTP1, TIMM22, GALR3, TNNI1, SNX7, MRNIP, SH2D3A, TSSK1B, OR1D4, CELA3A, ZNF287, TNFRSF13B, GJB5,
LRRN3, H2BC3, DHRS9, OCM2, IL12B, PGM5, BARX1, LGI2, CIAO2B, RFPL3, CTAGE1, COQ8B, LILRB5, CRELD1, UNC13A, KCNH2, MAP7, CALML3, PILRA, HFE, NME5, TUBA4B, TUBAL3, GUCY1A2, CDKL1,
OR11A1, PALM, MAPK7, HTR3B, TRDN, HPSE2, ZNF467, GNAT1, HRH3, H1-3, NEUROG3, POU3F4, CTRL, ABHD8, CRHR2, CLCA4, TCN2, SRPK3, FPR1, PRDM14, NPR1, SEC14L4, PTGIR, CTRB2, H2BC15,
THAP4, PMVK, SACK1E, ACE, CD300A, CDC50B, MYH7, GPC5, DOP1B, SEPTIN4, TREH, OR2H2, MSN, CACNG3, CACNA1B, DNAH2, PKDREJ, TPM2, ECEL1, ESPL1, PLA2G2F, PYDC1, TP53I3, CASP10, CAMK1G,
IFNA16, KCNMA1, ERVMER34-1, FEZF2, THAP10, OPN1SW, EPHB1, ZNF710, PSMB10, ADRA1A, EXD3, EFHC2, P2RX3, ADGRG3, KLHDC8A, CUX2, NCR2, GABRQ, CLDN5, RUBCNL, ZBTB3, CHRNA6, EML1, IL1A, PAX7,
CHRNB4, CAV3, SPMAP2, SOX2, G6PC2, RGS19, AKAP3, SLC6A3, CCKAR, KIAA0319, TM6SF1, PTN, YIF1B, TMSB15C, TIGD6, CYP4B1, MIMS2, BBS9, HDHD5, DNAAF11, CYB5R2, ODAD2, B4GALT7, TLX2, ARHGAP8,
ARMC7, NDOR1, LRRC19, ADAM29, CREBL2, PYGM, LOC102723713, PGAP4, TAF5L, MILR1, CXXC4, PRDM1, EML2, PPIAL4H, ZNF701, RAVER2, SPATA17, PNLIP, MLF1, TAS2R9, PCDHA3, RBP3, SHC2, RYR2, ZNF221

Decreased expression (1000):
RPS4Y1, ALDH1A1, S100P, RHOB, CEBPA, CLPX, APOH, APOA2, NFIL3, CLTC, TARBP1, YTHDF1, YTHDC1, PCNA, AHSG, PROM1, ID2, TBP, NRIP1, MRPS2, ASCC3, MTTP, RNASE7, FBXO7, ANKRD10,
PIK3R4, USP8, GALE, ZBTB11, APOB, RPS6KA3, PLIN2, SEC23A, CDPF1, STAM, SRP54, ZBTB24, ANXA5, SCAF8, MCM3, ODAM, TXLNA, ITIH2, DDX5, IST1, ANKRD17, ARGLU1, CASC3, SERINC1, TM9SF2,
CHKA, MARCHF7, ABCE1, IBTK, EZH2, MBNL3, POLR2B, LBR, FASTKD5, SKIC2, SEC16A, SERPINC1, SLC19A2, APOA1, TRAM2, IGFBP1, MAPK6, TRIB1, PPM1D, ATP1B1, HLF, EAPP, BNIP2, C1GALT1, SESN1,
FBF1, TIMM9, APOC3, NPIPB5, SUPT16H, TFB1M, SLC17A9, GPC3, CEMIP2, TLE1, PIK3C2A, ATMIN, TMEM185B, SEC24A, ZNF518A, CCNA2, YTHDF2, PNN, MBIP, BIRC2, SULT1A2, RBM15, ATXN7, CAPN7, EML4,
SLC25A13, SETD5, COMMD3-BMI1, SIAH2, DCPH1, NNT, GGNBP2, KPNA2, UTP3, UBE4A, NEMF, STX16, HEATR1, RNF220, GOLPH3, MED17, OTUD3, TMEM135, BCLAF1, WDR33, ZDHHC6, ABCC2, TJP2, ZMYND11, PLK1,
USP1, ABCG5, RPP38, RBM14-RBM4, KIF5B, PUM2, RPS6KC1, MYC, LARP4, AGMAT, SRSF2, ZCCHC8, UBP1, KRT10, HACD3, HPD, SS18L1, ABCA5, MPHOSPH10, TAF11, PRPSAP1, MTPAP, GCNT1, PUM1, CYP1A1,
SIRAL2, CRLF1, LASP1, MEX3C, SULT2A1, AMBP, SLC41A3, NCOA4, C5, TXNDC9, GMDS, CHSY1, ACIN1, HACD2, SEC31A, COL9A3, TOP2A, ALG8, NUP62, WAPL, CCDC6, NIPSNAP1, VCPKMT, ASF1A, KIN,
RELN, RPRD2, HOMER1, FGA, THUMPD1, WDR6, STAT3, MGST2, CHPT1, DAAM1, FNBP4, YME1L1, AKIRIN1, NOL8, CIDEB, NUP43, CSTF3, KIF20A, B4GAT1, PRPF39, KHDC4, SCFD1, RPS6KB1, ASXL2, PAAF1,
RBP4, GAS2, FRS2, TPX2, TSPYL1, ETNK1, RBM6, PPP2R3C, U2SURP, C2CD5, S100PBP, TBC1D3G, MCM10, NAT10, SERPIND1, LYSET, PPP2CA, NFKBIA, UPF2, TASOR2, HNRNPR, ASGR1, NRBF2, KIF14, BLTP3B,
ANP32B, PPP1R8, LONP2, AKR1D1, SMC5, PEBP1, ZMAT3, PRP4K, TRIM26, LIN7C, ZNF443, RPL36AL, DDX10, PISD, CASP7, NCBP3, GRSF1, WAC, PECR, LTN1, SACM1L, OSBPL9, NPR2, XPC, MGA,
CDK6, FOXK2, SPHK1, CRY1, AUH, GPATCH8, MRPL46, LCAT, PRMT5, F5, RANBP2, ZNHIT6, DDX19A, CCDC86, SNAPC1, RBBP6, ADNP, CD164, SECISBP2L, HMOX1, CTR9, RIOK2, DHX29, RBM39, TFB2M,
HERPUD1, ALG6, CENPN, ERLIN1, SMCO4, MTO1, SSUH2, KMT5B, NCOA3, KRABD4, ASPSCR1, ORM2, CH25H, THAP12, REV3L, PEG10, VAPA, RSAD1, SFPQ, ABCF3, BST2, GOLGA6L9, NHERF1, CLOCK, ANP32E,
SSR1, G3BP2, CSTF1, ATAD2B, UTP20, FGB, MED23, CHMP4B, LIPC, NFE2L2, PM20D1, CSE1L, SUMF2, SREK1, ASGR2, TIMM10B, DLGAP5, ESF1, ZBTB35, EHBP1, MAP3K4, BICD2, CTSH, STX17, HERC1,
NPC1, CEP76, SCML1, BMS1, KDM5D, RTCB, CNNM3, RANBP9, TRIM27, SRSF3, SLC30A1, VCP, IGF2R, ZNF281, NIP7, FGG, RBM4, MUL1, AKT1, NARS2, ZZZ3, NCOA6, PROS1, BRIX1, PMPCA,
CDC20, SUZ12, HNRNPDL, BTBD3, SAA4, CPB2, RBM5, KRR1, YAP1, CSK, TCERG1, AZIN2, TRPC4AP, SMG8, BAZ1A, NUP54, CASP3, COPB1, SRSF8, TXNDC5, APOM, RAB7A, SMPD4, TRIM44, CDK7,
SF3B1, HELZ, SNX5, MPZL1, TIA1, SF3B4, IQGAP2, SLC16A6, ZBTB25, CEP85, YIF1A, PIGG, MRFAP1L1, MRGBP, URM1, UQCR10, SERBP1, MAPK1IP1L, SPOP, EMC8, AIMP1, EIF5B, SUN2, TOP2B, LRRFIP1,
BCAS3, PPIG, SIRPG, GNL3, TGFBR2, LPP, CDR2, PIPOX, DONSON, SIX1, ARL5A, NUP98, POLA1, APPL2, FOXRED2, WASHC4, CORO1C, RPS26, WDR43, LGR4, ATG9A, RGN, CEP43, GRB14, CABIN1,
YRDC, BRD2, FAM168B, NOC3L, CAPNS1, TUG1, ERBB3, MEAF6, HNRNPF, HHEX, SCAND1, SDAD1, PPP2R2A, SEC23IP, ASH2L, KIF23, HSPA5, KDM3A, TOR1AIP1, LYZ, NUBPL, SH3BP4, OGFOD1, SOAT2, ASDURF,
ITCH, SERPINA7, TENT5A, EIF4A3, LRPPRC, NPLOC4, TSPYL4, IDI1, SLC20A1, CPPED1, UCKL1, MTR, CHD1, NT5C2, VPS26A, ASXL1, PRDX1, OXA1L, RBM25, FOXN3, CCNL1, ADGRG6, TESC, IGF2BP2, CNDP2,
TNFRSF10B, AP1AR, CCT6A, UBA2, FZD7, CDCA4, CEBPG, CGGBP1, TATDN2, ZNF556, EPM2AIP1, ECD, DHRS11, TBC1D4, TOR1AIP2, CAPRIN1, PABPN1, ABCB6, ZC3H15, RNMT, DHRS2, SPG7, YTHDF3, INPP5F, ATP6V1G1,
COQ10B, ARID4A, VDAC1, P4HB, PDLIM1, CMC2, RCOR3, PICALM, PPM1H, FAM8A1, SLC7A6, ORM1, TMEM267, ANXA7, APPL1, COX15, PLAGL2, ITGAL, SLC39A6, UNKL, DHTKD1, FER, ACSS3, FKBP3, PRMT3,
POU2AF1, ZNF761, CMPK1, RBM7, VPS54, ITIH3, CWC25, RNF34, SAC3D1, WDR12, MRPL12, EPRS1, PDF, ELOVL2, GOLGA8A, NR0B2, DDX3Y, JPT1, BMP4, HNRNPD, JARID2, LANCL1, SHCBP1, ZWILCH, SERPINA10,
SRSF11, DNMT3B, CD99, CHUK, AFG3L2, DMAC2L, TARS1, CCNL2, GEMIN2, DNAJC9, SIAH1, SLC38A10, THAP11, AXIN1, NOLC1, TOMM70, CNRIP1, SEPHS2, IKZF5, MYO5C, AGR2, TGOLN2, NR1D2, IARS1, PITPNB,
EIF4B, SKIC3, FLVCR2, TRAPPC8, SLC25A44, ALDH18A1, EIF1AY, IDE, MATN3, HMG20A, TF, ZNF84, CPSF6, CFI, RSRP1, PPID, RPS27, SPPL2A, GCH1, GDF15, A1CF, CCDC59, NUP210, MIS12, DUSP3,
TIPIN, LCMT2, CLIC4, TUBD1, GALNT1, RANBP6, SRRM1, KLHL21, TRAPPC4, MAGED1, WDR82, DDX46, PSMD7, CDC6, JMJD1C, INPP5A, HEXIM1, ROCK2, PTCD3, PPP4R3A, NAA35, NUP153, SUV39H1, LOC128125814, EIF3B,
ACTG1, SPG11, SECISBP2, LRRC47, HNRNPK, EPS8, MAK16, IL2RG, CPVL, ZCCHC2, C4BPB, ZBED1, DDX56, HMGXB4, EIF4ENIF1, SKAP2, SMIM10L1, ARL6IP1, TRIM28, HNMT, FASTKD2, RMI1, DNM1L, RRAGA, NPTN,
SIRT7, KIF1B, SPTAN1, COASY, ATP7B, PSPC1, ABCB4, ACTN4, MSX1, SON, BTN3A2, MRS2, DUSP14, RPN2, ELL2, CCT3, MKRN2, UPF3A, ARFGEF2, SIK3, PSMB1, LOC128125822, SPTLC1, UBIAD1, NEDD8,
CRK, TPR, MFHAS1, PSMD1, PIP4K2A, IPO4, F7, FAM169A, NUP133, SPATA2, MSL2, ANAPC5, SENP2, LSG1, CD58, SLC22A3, XPO1, ZNF146, ASAP1, RMND1, ZXDC, CDKN1B, ZNF593, CDK19, ZNF24,
HOMER2, USP14, ADAM10, ZC3H7A, MDN1, NQO2, PARN, LRP5, SERPINA3, TMX1, NAP1L4, SRPRB, LAIR2, UBE4B, TOX3, SLC25A46, EPB41L2, GPBP1L1, ZMPSTE24, HNRNPU, ARFGAP2, NOP56, SLC30A10, PRKAR1A, GALNT2,
SMCHD1, TRMT11, DDX52, GK, THOC2, CKAP5, TRIAP1, DBF4, PHACTR2, GAPVD1, NMD3, CTPS1, SDR39U1, SOBP, TAF1D, ETFB, UBA3, GOLT1A, WDR59, CENPC, LIN7A, SEMA3B, TMEM43, ZNF189, CTSA,
HEBP1, UAP1L1, EED, SHOC2, METTL17, BLMH, LPGAT1, DAG1, SCAMP2, SETD1B, SLC25A2, PPP6C, SRSF6, UQCC1, NAA15, PDSS2, HEATR3, TACC3, GTF2H2C, HSD17B7, PRPF4, TMEM184C, ELF2, ATP1A4, EIF5,
GTPBP4, AAR2, SMYD2, FAM53C, LANCL2, ZNF184, NELFCD, MAP4K3, ARCN1, SMAD7, CCNT2, TENT2, GNA11, PHB2, LUC7L3, KHDRBS1, PSMD12, PPP4R3B, TBL1X, NEDD4, ZNF267, PANK2, TEFM, ASB6, NELFB,
RLF, PHC2, RBM12, GCFC2, ABHD17B, ERAP2, DPM1, PSTPIP1, FN3KRP, SRSF10, CARMIL1, RPS27L, ATF4, DEK, RBM28, ZDHHC7, NISCH, EIF4E, DKK1, PSMA3, STOM, FBXL4, KDM2A, RNF144A, ANKRD40,
EP300, CLCN5, PARP4, KIF3B, FABP1, PHKB, ENOPH1, ADO, PCYT2, ATAD2, SNX6, PJA2, MBL2, MPC1, SF3A1, POGLUT2, CCNJ, C3, SPINK2, HDAC1, LARS1, EIF3J, LIMA1, RTRAF, CLTA,
CLIP1, FEM1B, VEZF1, KIF2C, PRKCZ, RFX7, RUNX3, SCAF11, ARL4A, RDH11, GSTT1, PCM1, NPC1L1, SNTB1, RPS15A, ARIH1, OSMR, PWP1, ISCU, NEDD9, DNAJB1, CAPZB, SACS, SOAT1, TTC17,
CPNE2, APEX1, KLF10, ABTB2, RSRC2, MID1IP1, MCM5, TMEM87A, DMAC2, PPFIA1, FERMT2, SEC24B, CYP27A1, MEF2A, GNL2, HP1BP3, GMPPA, CBLL1, NBPF10, KAT7, CNPY2, PXDC1, TMT1A, MEN1, TM9SF1,
TSC1, TAF9, POLR2D, POLR3F, RPH3A, HNRNPA2B1, HADHA, CCNB2, ANAPC1, RETSAT, SEMA4D, NDRG3, NOL9, DDB1, PCMTD2, LRBA, EPS15, BCL7B, TBCCD1, B2M, GLT8D1, CDCA3, CKAP2, COCH, CBX3,
NT5C, FAT1, ZNF587, BZW1, TSR1, HOOK1, BAG2, NEK9, DENND4B, TMED7, GALK1, MAN1A1, TASP1, IL6ST, TUBGCP3, RCHY1, HSF2, CLDN15, NUP160, DDX18, DNAJC1, PPP1R12A, INSIG2, TRIM32, RALGAPB,
SLC2A2, LOC128031832, TDG, GLDC, TTF2, POLG2, HMGCS1, ADPGK, PIP4K2B, SLC35H1, SETX, ABT1, NRN1, CCS, LIPT1, FGL1, SCRN1, TOE1, EIF1B, HAPSTR1, SNX24, PURA, SERPINF1, AGAP4, SLC37A4,
ZNF134, PPP1CA, OXSR1, PYGL, INTS12, CMTR1, VIL1, SMNDC1, ADD1, MDC1, HIPK3, SERTAD2, CSP2, DDHD2, GTF3C3, KLC1, UGGT1, EDF1, CEBPZ, ELOA, SORL1, WDR1, IL36G, PIR, CHL1
